Organism: Homo sapiens
Source: Enrichr library Sciplex Drug Perturbation Signatures 2025
Set type: genes differentially expressed after treatment with a drug or compound
Resource: https://jaspar.elixir.no/

Up-regulated or higher (497):
ABI1 ACIN1 ACOX1 ACTN4 ACTR2 ACTR3B ADAMTS19 AFF4 AFG2A AGR3 AHCYL2 AIFM1 ANK3 ANKRD17 ANKRD27 ANKRD44 ANXA2 ANXA7 AP1G1 AP1S3 AP2S1 APRT ARFGEF2 ARHGAP12 ARHGAP32
ARHGAP35 ARID2 ARID4A ARL15 ARL3 ARL6IP6 ARRB1 ARRDC1 ASF1B ASH2L ATF7IP2 ATP6V0D1 ATP8A2 ATRNL1 ATXN1 ATXN2 ATXN7L3B B4GALT1 BAG3 BASP1 BAZ2B BBS9 BCAS3 BCAS4 BCL2L1
BICDL1 BIRC6 BMPR2 BRD3 BTBD10 BTBD2 BTBD9 CABIN1 CADM1 CALCR CALM2 CALU CAMK2D CARHSP1 CCDC12 CCNI CCNK CCNT2 CCSER1 CCT7 CD151 CD63 CD9 CDK17 CDK6
CDPF1 CELF1 CEMIP2 CERS2 CERS4 CLDN3 CLIC4 CLOCK CLU CNKSR3 CNPY2 CNTROB COASY CPSF1 CREBBP CSPP1 CTR9 CUL3 DAND5 DCDC2 DDB2 DDI2 DDX41 DENND4A DHCR7
DHRS7B DIDO1 DIP2A DNAJC13 DNMBP DOCK8 DPYD DRAM1 DSPP DSTN DTNA DTNBP1 DUSP16 DYNC1I2 ECPAS EDEM3 EEF1A1 EEF1A2 EEF1AKMT1 EEIG1 EFNA5 EHMT1 EIF4G3 ELOF1 ELOVL1
EP300 EPB41L5 EPHA7 ERBB4 ERCC1 ERI3 ERMP1 ETF1 EXD3 EXOC6B FAM13B FAM222B FAR1 FERMT2 FGF13 FHIT FIBP FLNB FOXO3 FPGS FREM2 FTH1 FXYD3 FZR1 GGNBP2
GIPC1 GNB1 GNGT1 GOLGA4 GPC6 GPRC5A GREB1L GRIK5 GRN GSK3B GSR GTF2I H2AC6 H2BC5 H2BC8 HACD3 HECTD4 HERC4 HIF1A HIPK3 HIVEP3 HOOK2 HS2ST1 HS6ST3 HSH2D
HSPB1 IDH2 IGFBP5 IGSF3 IMMT INPP4B INVS IQSEC2 ITCH ITGAV ITGB5 ITPK1 JUP KANK2 KCTD13 KDELR1 KDM5B KDM7A KHDRBS1 KHSRP KIAA0232 KIAA0319L KIAA1217 KLF3 KLHL24
KLHL28 KMT5B KPNA4 KRT19 KRT8 LAMTOR1 LAPTM4B LARGE1 LARP1B LARP4B LDHA LDLRAD3 LETMD1 LGALS3BP LMBR1 LMX1B LOC102724023 LONRF2 LRBA LRMDA LRRC69 LSM14A LURAP1L MACF1 MACROD2
MAGI3 MALRD1 MAML2 MAN1A1 MAP3K1 MAP3K8 MAP4K5 MAPKAP1 MARCHF6 MARCHF7 MARK4 MAST4 MB21D2 MBOAT7 MBTD1 MCC MDM2 MED15 MGME1 MIA3 MIB1 MORF4L1 MPP2 MRE11 MRPS5
MSL2 MUC16 MVP MYH9 N4BP1 NAA25 NAA50 NAV2 NBEA NCAM2 NCOA3 NCOA4 NCOA6 NDUFAF6 NDUFS8 NEDD4L NFE2L2 NHS NLK NMD3 NPAS3 NR2C2 NR2F2 NRCAM NRG3
NSDHL NSMCE2 NUP210L OAZ1 OSBP2 OSBPL11 OSGIN2 P3H4 PACS1 PACS2 PALLD PANK1 PARD6B PATJ PCNX4 PDSS2 PGPEP1 PHPT1 PHYKPL PI4KA PICALM PIGU PJA2 PLCB1 PLCD3
PLCL1 PLXDC2 PMEPA1 PNKP PODXL POGZ POLK POLR2J3 PPDPF PPM1D PPP1R12A PPP1R13B PPP1R21 PPP2R2C PPP2R5C PPP3CA PRKAA1 PRKCE PRKCH PRPF38B PRUNE1 PSMA7 PSMB1 PTEN PTK2
PTPN11 PTPRE PTPRK PWWP2A R3HDM1 RAB11FIP1 RAB20 RAB29 RAB3D RABEP1 RABGEF1 RABL6 RAD51B RAD52 RANBP2 RAP1B RAP2C RAPGEF1 RAPGEF2 RB1 RBM15 RBM47 RBM5 RCL1 RDX
RERE RGL2 RGS6 RHOD RHPN2 RIGI RNASE7 RNASEK RNF115 RNF19A RPL12 RPL18 RPL37A RPL39 RPS15 RPS21 RPS4X RPS6KB1 RRM1 RSL24D1 RTCB RTF1 RTN4 SACK1B SBF2
SCAF11 SCAMP3 SCD SCMH1 SCUBE2 SDCCAG8 SELENBP1 SEMA3C SENP5 SEPTIN9 SERP1 SESTD1 SF3B6 SFMBT2 SGPP1 SHISA9 SKIL SLC12A2 SLC25A25 SLC25A30 SLC2A1 SLC39A11 SLC44A2 SLC52A2 SLC6A14
SLTM SMARCD2 SMIM14 SON SORT1 SOS1 SOX4 SPECC1 SPG7 SPIDR SPNS1 SPOPL SPTSSB SQSTM1 SRPK2 SRSF1 SS18L1 SSR4 ST14 ST3GAL2 STARD10 STARD13 STC2 STK40 STRN3
STX12 STXBP5 SULF2 SUMO2 TANC2 TAOK3 TASP1 TBC1D12 TBC1D9 TESK2 TEX14 TFF3 THRAP3 TLK1 TM9SF2 TMCC1 TMED10 TMEM135 TMEM179B TMEM192 TMEM44 TMEM64 TMEM65 TNPO1 TNRC18
TOM1L2 TOP6BL TPM4 TRAPPC11 TRIM37 TSPAN14 TXNRD1 U2AF2 UBA5 UBC UBE2B UBE2D2 UBE2D3 UBE2H UBN1 UBR4 UBR5 UGDH USP22 USP3 USP32 USP34 USP39 USP53 VAC14
VGLL4 VMP1 VPS13A VPS8 WDR37 WDR5 WWP1 XPO5 ZBTB11 ZCCHC7 ZDHHC7 ZFAND3 ZFAND6 ZFR ZFYVE28 ZHX3 ZNF121 ZNF148 ZNF394 ZNF609 ZNF782 ZNF789

Down-regulated or lower (497):
ABCA2 ABHD3 ACACA ACTG1 ADAM10 ADCY9 ADGRG6 ADRM1 AGAP1 AGO3 AGR2 AK1 AKAP9 ANKIB1 ANKS1B ANXA4 APBB2 APLP2 AREG ARID1B ARID3A ARID5B ARL6IP1 ARMC9 ARTN
ASPM ATP11C ATP2A2 ATP5F1E ATP9A ATXN3 ATXN7 BAZ1B BCAP31 BCAS1 BCL2 BCLAF1 BMP7 BPTF BRD4 BRI3BP BRIP1 BRWD1 BSG CA12 CACNA1C CALM1 CALR CAMK2G CAND1
CANX CAP1 CARMIL1 CCDC88C CCND1 CCT3 CDC42BPB CDC42SE2 CDK19 CDV3 CELSR2 CHCHD6 CHD1L CHD3 CHD4 CHD8 CHD9 CHLSN CLEC16A CLSTN1 CLTC CMSS1 COPG2 COX8A CRIM1
CSNK1A1 CSNK2A2 CST3 CTCF CUEDC1 CUX1 CYB561 CYB5B CYRIB DAAM1 DARS1 DCAF7 DDX24 DDX42 DDX46 DDX6 DEK DENND1B DENR DGKH DHCR24 DICER1 DIP2C DIS3L2 DNAJC22
DOCK6 DSTYK DYNC1H1 EARS2 EEF2 EIF2S1 EIF3A EIF3E EIF4B EIF4G2 EML1 ENO1 ENSA EPCAM EPHA4 EPRS1 ERBB3 ERBIN ERC1 ETNK1 EVL EXT1 EZH2 FAF1 FANCA
FANCC FANCI FAU FBP1 FCHSD2 FLNA FLOT2 FMN1 FOXN3 FOXP1 FRMD5 GALNT10 GALNT6 GAPDH GATAD2A GCC2 GFRA1 GNA12 GNAI2 GNAQ GNAS GNPDA1 GPATCH8 GRB2 GSE1
H2AZ2 H3-3B HACD2 HDGFL3 HEATR5B HERC2 HLCS HMCN1 HMGB1 HMGN1 HNRNPA1 HNRNPLL HSP90AA1 HSP90B1 HSPA9 HSPD1 HUWE1 ICA1 IFI27 IFI6 IL10RB ILRUN IMMP2L IQANK1 IREB2
IRF3 IRS1 JARID2 JPT2 KCNK6 KIF4A KLHL8 KMT2A KRT80 KTN1 KYNU L2HGDH LDLRAD4 LIN7A LNPEP LNPK LPCAT3 LRIF1 LRP8 LYPD6B MAGED2 MAN1A2 MAP3K2 MAP3K20 MAPK1
MARF1 MBD4 MBNL1 MCL1 MGA MICU1 MKI67 MLEC MPHOSPH8 MROH1 MRPL13 MRTFA MSH2 MTCL2 MYO5C MYO6 MZF1 NAP1L1 NBEAL1 NCOA1 NCOR2 NECAB1 NELFB NEO1 NHLRC2
NHP2 NHSL1 NOL8 NONO NOTCH2 NT5C2 NTN1 NUCKS1 NUDT3 NUMB NUP205 NUP214 NVL ODR4 OPA3 P4HB PA2G4 PABPC1 PAFAH1B1 PAICS PARD3 PARK7 PBX1 PCBD2 PCDH7
PCLO PCNT PCNX1 PCSK6 PDIA3 PDIA6 PFDN4 PFN1 PGCKA1 PHAX PHIP PIK3R1 PITPNC1 PKN2 PKP4 PLCB4 PLK2 PLOD1 POLDIP3 POTEF PPA2 PPIB PPIG PPM1E PPP2R5E
PPP6R3 PRELID1 PREX1 PRICKLE2 PRKAG2 PRKCSH PRKRIP1 PRLR PRPF40A PRPF8 PRR11 PRRC2B PRRC2C PSMB5 PSMD12 PTBP2 PTMA PTP4A2 PTPRG PTPRJ PUS7 RAB10 RAB22A RAB3GAP2 RABGAP1L
RACK1 RAD51C RAD9A RAI1 RALY RANBP17 RASAL2 RBBP4 RBL1 RBM39 RC3H1 RCC2 RCOR1 REPS1 REV1 REV3L RFX3 RGS12 RGS3 RHOBTB3 RMDN1 RNASE1 RNF138 RNF213 RNF43
RNGTT ROCK2 RORA RPL11 RPL13A RPL19 RPL27A RPL3 RPL30 RPL32 RPL36A RPL7A RPL8 RPLP0 RPN1 RPN2 RPRD2 RPS11 RPS12 RPS13 RPS15A RPS19 RPS24 RPS27 RPS3A
RPS6 RPS8 RSL1D1 S100A11 SCARB2 SCFD1 SDAD1 SEMA3B SERBP1 SERPINA2 SET SETD3 SETDB1 SETX SF3B3 SHANK2 SHLD2 SIN3A SIPA1L1 SKP1 SLC19A1 SLC25A43 SLC38A1 SLC39A6 SLC7A1
SLC7A2 SMARCA4 SMC4 SMCHD1 SMG5 SMIM44 SMYD3 SND1 SNTB2 SNX14 SPATA7 SPRED2 SPTBN1 SPTLC2 SQLE SRBD1 SRGAP2B SRRM1 SSR3 ST8SIA6 STC1 STIP1 STK24 STMN1 STRBP
SUGP2 SUPT16H SVIL SYAP1 SYCP2 SYNCRIP SYNE2 SYT1 TAMM41 TASOR TBL1X TCERG1 TCF12 TFF1 THADA THSD4 TLK2 TMBIM6 TMED8 TMEM150C TMEM245 TMEM63A TMOD3 TMPO TMSB10
TMTC2 TNPO3 TOPBP1 TP53 TPCN1 TPD52L2 TPM3 TPT1 TPX2 TRAF3IP2 TRIM25 TRIM28 TRIM33 TRIM44 TRIP11 TRIP12 TRPS1 TTC1 TTF2 TUBA1B TUBB TUBB4B TUBD1 TXLNA TXNDC12
TYW1 UBB UBP1 UBR2 UNK UPF2 USP6NL USP8 USP9X UTRN VAV3 VCP VDAC1 VDAC2 VEZF1 VPS13B VPS72 VSIG10 VTA1 WAPL WASF2 WASHC5 WNK1 WWOX XPO1
YLPM1 YWHAB ZBTB7A ZC3H18 ZC3HAV1 ZFHX3 ZFP64 ZKSCAN1 ZMYM2 ZMYND11 ZMYND8 ZNF146 ZNF217 ZNF253 ZNF462 ZNF638 ZNF652 ZNF75D ZNF91 ZNRF1 ZNRF3 ZRANB3

Set: MCF7 PHA-680632 10NM 24H
